# Uridine_HS-578T

Organism: Homo sapiens
Source: Harmonizome dataset Tahoe Therapeutics Tahoe 100M Perturbation Atlas
Set type: drug perturbation
Association: gene-drug perturbation associations by differential expression of gene following drug perturbation
Measurement: gene expression by RNA-seq

Uridine perturbation in HS-578T cell line (Tahoe Therapeutics)

Increased expression (100):
MYH9, FN1, PABPC1, HSP90AB1, COL6A3, PLEC, ITGB1, POSTN, TNIP1, ATP13A3, TMSB4X, RPL3, STC1, MSN, LAMC1, NFE2L1, CALR, EEF2, PPP1R15A, APP, YWHAZ, COL4A1, HNRNPA2B1, SPTBN1, EIF1,
RPS2, SOD2, FLNA, HNRNPA1, CLIC4, ICAM1, RASA2, CSF1, NPM1, SMAD3, B2M, DSPP, HYOU1, CALU, ZFAND3, MAP4K4, IGFBP7, GNAI3, LRRC59, MYL6, PRKDC, PKM, BRD2, HSPA8, PDIA6,
ARRDC3, ITGA2, CALM2, SPAG9, CSDE1, BNIP3L, HSPD1, EIF4A1, NAMPT, TPM2, SPTAN1, TPM3, PJA2, SET, TLN1, HMGB2, YWHAQ, HNRNPR, EEF1G, SYNCRIP, WWTR1, MICAL2, STAT1, YWHAE, TOP2A,
SDC4, CPNE1, FSTL1, TM4SF1, DNAJC5, RAD21, DST, RAD23B, OS9, NUMA1, UBR4, FAT1, H1-4, SHB, TPI1, ADAM17, IGF2R, HIVEP2, EEF1A1, MCL1, HNRNPU, TMF1, HUWE1, IER2, AP2B1

Decreased expression (100):
NDRG1, IGFBP3, VIM, GAPDH, TIMP3, COL1A1, TGFBI, CDH13, SERPINE1, CADM1, IER3, GBE1, COL1A2, F3, PSD3, TMSB10, LOX, CD44, JARID2, PLOD2, FTL, RBMS3, LOXL2, TPM4, EGFR,
HLA-B, MTDH, ZBTB20, FTH1, DPYD, LIMS1, P4HB, KCNMA1, PDE10A, RPL35A, TMEM165, ERO1A, TMEM158, ADAMTS6, ACTG1, RUNX1, UBC, MARCKS, PAG1, HSP90AA1, STC2, TPT1, SPARC, ABI3BP, SEMA5A,
LMAN1, TRPS1, CA12, VEGFA, PFKFB4, LRRFIP1, AGAP1, COL5A1, IL6, NAV1, RPS6, S100A9, CLMP, OSMR, RPS8, HSPA9, FAM162A, REV3L, EHD2, HILPDA, UBE2E2, GLIS3, ITPR1, ASAP1, RPL28,
BNC2, SLC39A14, SUPT3H, KIF13A, CMIP, FGFR1, LTBP1, COL6A1, FOXP1, GARS1, NALF1, SERPINE2, ARL4C, ATXN1, S100A10, TRAM1, DPYSL2, TRIO, VDAC1, ITPR2, ZNF395, S100A6, CCDC80, MYADM, FAM13A
